# Benproperine (phosphate)_CFPAC-1

Organism: Homo sapiens
Source: Harmonizome dataset Tahoe Therapeutics Tahoe 100M Perturbation Atlas
Set type: drug perturbation
Association: gene-drug perturbation associations by differential expression of gene following drug perturbation
Measurement: gene expression by RNA-seq

Benproperine (phosphate) perturbation in CFPAC-1 cell line (Tahoe Therapeutics)

Increased expression (100):
- TMSB10 (thymosin beta 10)
- FUT8 (fucosyltransferase 8)
- IGFBP3 (insulin like growth factor binding protein 3)
- MMP7 (matrix metallopeptidase 7)
- F3 (coagulation factor III, tissue factor)
- HSP90AA1 (heat shock protein 90 alpha family class A member 1)
- BCAT1 (branched chain amino acid transaminase 1)
- LAMB3 (laminin subunit beta 3)
- DTNA (dystrobrevin alpha)
- PLAU (plasminogen activator, urokinase)
- PGK1 (phosphoglycerate kinase 1)
- RPL35A (ribosomal protein L35a)
- HMGA1 (high mobility group AT-hook 1)
- BZW1 (basic leucine zipper and W2 domains 1)
- SEMA3A (semaphorin 3A)
- VIM (vimentin)
- S100A6 (S100 calcium binding protein A6)
- ATP13A3 (ATPase 13A3)
- GRB10 (growth factor receptor bound protein 10)
- RPL23 (ribosomal protein L23)
- USP3 (ubiquitin specific peptidase 3)
- ISG15 (ISG15 ubiquitin like modifier)
- CXCL8 (C-X-C motif chemokine ligand 8)
- ENO1 (enolase 1)
- GARS1 (glycyl-tRNA synthetase 1)
- UBA6 (ubiquitin like modifier activating enzyme 6)
- RBPJ (recombination signal binding protein for immunoglobulin kappa J region)
- LPP (LIM domain containing preferred translocation partner in lipoma)
- NCKAP5 (NCK associated protein 5)
- AHNAK (AHNAK nucleoprotein)
- QKI (QKI, KH domain containing RNA binding)
- DHX15 (DEAH-box helicase 15)
- MAP4K4 (mitogen-activated protein kinase kinase kinase kinase 4)
- ADAM9 (ADAM metallopeptidase domain 9)
- HLA-A (major histocompatibility complex, class I, A)
- PSMD14 (proteasome 26S subunit, non-ATPase 14)
- NUP58 (nucleoporin 58)
- FTH1 (ferritin heavy chain 1)
- KRT8 (keratin 8)
- RAP1B (RAP1B, member of RAS oncogene family)
- SEMA4B (semaphorin 4B)
- RPLP0 (ribosomal protein lateral stalk subunit P0)
- RASAL2 (RAS protein activator like 2)
- YWHAE (tyrosine 3-monooxygenase/tryptophan 5-monooxygenase activation protein epsilon)
- MAML2 (mastermind like transcriptional coactivator 2)
- FMNL2 (formin like 2)
- FAM162A (family with sequence similarity 162 member A)
- UGCG (UDP-glucose ceramide glucosyltransferase)
- HMGA2 (high mobility group AT-hook 2)
- IER3 (immediate early response 3)
- SLCO3A1 (solute carrier organic anion transporter family member 3A1)
- CDK6 (cyclin dependent kinase 6)
- HNRNPD (heterogeneous nuclear ribonucleoprotein D)
- MBOAT2 (membrane bound glycerophospholipid O-acyltransferase 2)
- NRG1 (neuregulin 1)
- NFAT5 (nuclear factor of activated T cells 5)
- PPP2R2A (protein phosphatase 2 regulatory subunit Balpha)
- SLC25A36 (solute carrier family 25 member 36)
- SLMAP (sarcolemma associated protein)
- GNB1 (G protein subunit beta 1)
- JUN (Jun proto-oncogene, AP-1 transcription factor subunit)
- VCAN (versican)
- THSD4 (thrombospondin type 1 domain containing 4)
- IGF1R (insulin like growth factor 1 receptor)
- AKAP12 (A-kinase anchoring protein 12)
- CP (ceruloplasmin)
- AKT3 (AKT serine/threonine kinase 3)
- EDN1 (endothelin 1)
- ZFAND3 (zinc finger AN1-type containing 3)
- PLS3 (plastin 3)
- MEF2A (myocyte enhancer factor 2A)
- TUBB (tubulin beta class I)
- DHRS9 (dehydrogenase/reductase 9)
- WDR43 (WD repeat domain 43)
- PRSS23 (serine protease 23)
- TMEM123 (transmembrane protein 123)
- ANKRD10 (ankyrin repeat domain 10)
- IFITM1 (interferon induced transmembrane protein 1)
- SCARB2 (scavenger receptor class B member 2)
- PTPRJ (protein tyrosine phosphatase receptor type J)
- SRGAP1 (SLIT-ROBO Rho GTPase activating protein 1)
- VDAC1 (voltage dependent anion channel 1)
- HSPD1 (heat shock protein family D (Hsp60) member 1)
- ABCF1 (ATP binding cassette subfamily F member 1)
- PDE4D (phosphodiesterase 4D)
- FN1 (fibronectin 1)
- ECT2 (epithelial cell transforming 2)
- YWHAB (tyrosine 3-monooxygenase/tryptophan 5-monooxygenase activation protein beta)
- SLC4A4 (solute carrier family 4 member 4)
- BIRC3 (baculoviral IAP repeat containing 3)
- GREB1L (GREB1 like retinoic acid receptor coactivator)
- RPS25 (ribosomal protein S25)
- CEACAM6 (CEA cell adhesion molecule 6)
- PDPK1 (3-phosphoinositide dependent protein kinase 1)
- S100A10 (S100 calcium binding protein A10)
- RHEB (Ras homolog, mTORC1 binding)
- CCND1 (cyclin D1)
- ACTR3 (actin related protein 3)
- BTAF1 (B-TFIID TATA-box binding protein associated factor 1)
- G0S2 (G0/G1 switch 2)

Decreased expression (100):
- NDRG1 (N-myc downstream regulated 1)
- ERO1A (endoplasmic reticulum oxidoreductase 1 alpha)
- SPTBN1 (spectrin beta, non-erythrocytic 1)
- GAPDH (glyceraldehyde-3-phosphate dehydrogenase)
- FNDC3B (fibronectin type III domain containing 3B)
- SMAD3 (SMAD family member 3)
- ITGA2 (integrin subunit alpha 2)
- MT2A (metallothionein 2A)
- P4HA1 (prolyl 4-hydroxylase subunit alpha 1)
- PTPN14 (protein tyrosine phosphatase non-receptor type 14)
- ERRFI1 (ERBB receptor feedback inhibitor 1)
- NAMPT (nicotinamide phosphoribosyltransferase)
- RPS2 (ribosomal protein S2)
- BRD2 (bromodomain containing 2)
- HSP90B1 (heat shock protein 90 beta family member 1)
- APP (amyloid beta precursor protein)
- CTNND1 (catenin delta 1)
- EIF1 (eukaryotic translation initiation factor 1)
- APOL1 (apolipoprotein L1)
- MT1X (metallothionein 1X)
- MYH9 (myosin heavy chain 9)
- VEGFA (vascular endothelial growth factor A)
- DCBLD2 (discoidin, CUB and LCCL domain containing 2)
- CDCP1 (CUB domain containing protein 1)
- PFKFB3 (6-phosphofructo-2-kinase/fructose-2,6-biphosphatase 3)
- SAMD4A (sterile alpha motif domain containing 4A)
- DSCAM (DS cell adhesion molecule)
- DOCK5 (dedicator of cytokinesis 5)
- APLP2 (amyloid beta precursor like protein 2)
- TGM2 (transglutaminase 2)
- TXNIP (thioredoxin interacting protein)
- MYO1E (myosin IE)
- SPATS2L (spermatogenesis associated serine rich 2 like)
- SYNRG (synergin gamma)
- BACE2 (beta-secretase 2)
- NRIP1 (nuclear receptor interacting protein 1)
- ARHGAP5 (Rho GTPase activating protein 5)
- FAM3C (FAM3 metabolism regulating signaling molecule C)
- B2M (beta-2-microglobulin)
- BNIP3 (BCL2 interacting protein 3)
- PLAUR (plasminogen activator, urokinase receptor)
- ANO6 (anoctamin 6)
- LAMC2 (laminin subunit gamma 2)
- EFNA5 (ephrin A5)
- FHIP1A (FHF complex subunit HOOK interacting protein 1A)
- NPM1 (nucleophosmin 1)
- LAMA4 (laminin subunit alpha 4)
- CLTC (clathrin heavy chain)
- MINDY2 (MINDY lysine 48 deubiquitinase 2)
- ATP1B1 (ATPase Na+/K+ transporting subunit beta 1)
- GOLGB1 (golgin B1)
- AKAP9 (A-kinase anchoring protein 9)
- PABPC1 (poly(A) binding protein cytoplasmic 1)
- TFPI (tissue factor pathway inhibitor)
- NUMB (NUMB endocytic adaptor protein)
- UBC (ubiquitin C)
- NPC1 (NPC intracellular cholesterol transporter 1)
- HIVEP2 (HIVEP zinc finger 2)
- RPL19 (ribosomal protein L19)
- PHF3 (PHD finger protein 3)
- FAM13A (family with sequence similarity 13 member A)
- TMEM51 (transmembrane protein 51)
- ELF3 (E74 like ETS transcription factor 3)
- USP53 (ubiquitin specific peptidase 53)
- RAP2B (RAP2B, member of RAS oncogene family)
- WWTR1 (WW domain containing transcription regulator 1)
- DDIT4 (DNA damage inducible transcript 4)
- AKAP13 (A-kinase anchoring protein 13)
- LAMB1 (laminin subunit beta 1)
- HNRNPC (heterogeneous nuclear ribonucleoprotein C)
- SLTM (SAFB like transcription modulator)
- PFKP (phosphofructokinase, platelet)
- TPM3 (tropomyosin 3)
- TNIP1 (TNFAIP3 interacting protein 1)
- PACSIN2 (protein kinase C and casein kinase substrate in neurons 2)
- CANX (calnexin)
- MACC1 (MET transcriptional regulator MACC1)
- NOTCH2 (notch receptor 2)
- KIF13B (kinesin family member 13B)
- GBE1 (1,4-alpha-glucan branching enzyme 1)
- STAT3 (signal transducer and activator of transcription 3)
- DSG2 (desmoglein 2)
- STAT1 (signal transducer and activator of transcription 1)
- SLC5A3 (solute carrier family 5 member 3)
- RPL3 (ribosomal protein L3)
- HIF1A (hypoxia inducible factor 1 subunit alpha)
- HOOK2 (hook microtubule tethering protein 2)
- RHPN2 (rhophilin Rho GTPase binding protein 2)
- MYOF (myoferlin)
- PIP4K2A (phosphatidylinositol-5-phosphate 4-kinase type 2 alpha)
- ADM (adrenomedullin)
- PPARD (peroxisome proliferator activated receptor delta)
- HSPA8 (heat shock protein family A (Hsp70) member 8)
- TTC3 (tetratricopeptide repeat domain 3)
- RBM39 (RNA binding motif protein 39)
- JMJD1C (jumonji domain containing 1C)
- KIAA1217 (KIAA1217)
- POLR2A (RNA polymerase II subunit A)
- ARRDC3 (arrestin domain containing 3)
- TMEM165 (transmembrane protein 165)
